Organism: Homo sapiens
Source: Harmonizome dataset LINCS L1000 CMAP Chemical Perturbation Consensus Signatures
Set type: small molecule perturbation
Association: gene-small molecule associations by differential expression of gene following small molecule perturbation
Measurement: gene expression by L1000 assay

Increased expression (240):
RECQL4, TRAPPC9, POLD2, CXCL3, LBR, PSMD13, GSS, TEDC2, SLC2A8, CIRBP, NUDT1, REG3A, FASTKD4, DPM3, MCM7, FAM153A, INTS1, PTGS2, FASTK, CCDC85B, REG1A, NXPH3, THOC5, NAP1L4, ARF5,
MRM2, RANBP3, UCKL1, KIR2DL1, GALE, NKIRAS2, TSSC4, TM4SF20, HMBS, TMEM223, TNFRSF1A, NELFB, GPR137, MTCH2, TRMU, RCC1L, PRDM12, CACNA1G, MICAL2, CXCL5, B4GALT2, HEMK1, STAMBP, MSL1, PEX10,
ZNF205, POLM, EGFL7, NUDCD3, VPS9D1, YIPF2, RUSF1, FURIN, EPN2, CPSF1, TXNRD3, PDXK, UBOX5, BCORL1, CDH22, COMMD4, PPIE, SHARPIN, SLC11A1, C1orf35, SCAND1, BCL2L1, MYL1, PTDSS2, ZNF500,
CDC34, CXCR3, TUT1, MED27, ACP2, C5AR1, OLFM4, RRP7A, TMPRSS6, OPLAH, OGFR, BOLA1, GALNT11, REG1B, RNF126, ABCB8, HIP1R, ELP5, MYO19, PHB2, NOC4L, EMC9, PYCR3, ZDHHC4, POLE,
ELSPBP1, ESPL1, FAM90A1, ZPBP, CLDN15, PCDHGA9, INTS15, EML3, SLC22A14, CSK, KIF18B, THOP1, CFD, STOML1, HOXD9, MEGF6, KCNJ6, ADRM1, FKBP6, BRD9, DNAAF5, SNAPC2, GRM4, GINS1, MOSPD3,
HOXD11, KIF25, CFAP69, MBD3, MTG1, INSL4, AIPL1, KCTD17, CTDP1, WRAP53, STK11, CCNB2, PKP3, TSPAN4, RIC8A, WIPI2, ATP5F1E, IL1B, LOC283683, SLC25A11, LDB1, CHMP4A, S1PR4, E2F4, VDAC3,
UTP14A, RAG1, TFAP4, MASP1, POLL, RHBDD3, CDK10, CXCL2, H2AC8, GNAZ, NFYC, E4F1, PTGES2, PGAP2, XYLT2, ABHD11, DNAL4, ALG12, KIR2DS4, HGH1, ASH2L, CCDC9, DEXI, TMED1, CHD8,
CST8, CBY1, CPA2, XRCC3, ZMIZ2, ATAD3A, OSGIN1, MZT2A, NADK, CIC, TWF2, XPA, PNPLA2, LINC00652, SHCBP1L, RXRB, LRRC14, MLST8, SURF1, TRIP13, ZNF696, TUBGCP3, SLC52A2, ALOX12, TEX30,
DRAP1, UBXN6, RWDD2B, CEACAM3, WSB1, SLC5A2, GPS1, ZNF282, LSM6, MAN1B1, PTPN18, TMEM161A, GAS2L1, B4GALNT1, ATP5F1D, SELPLG, VAX2, CRYBB2, PLBD1, TBCD, DDX56, TBC1D22A, GRTP1, PRKCSH, MPG,
DVL1, HSF1, NCAPH2, ELF3, MST1, IFNB1, POLR2E, DNAJC11, RNF43, PKIG, CNNM3, ZNF771, GALT, LY6E, SLC25A22

Decreased expression (182):
PPP2CA, MCCC2, TOX, MAN2A1, CDK7, DCHS1, EPRS1, HADHB, SF3B1, PIEZO2, DNAJA1, HNRNPAB, CD164, IQGAP1, SERINC1, ATP2A2, ACLY, PJA2, CLIP1, SEC31A, DOCK10, USP6NL, BCLAF1, ITSN2, HSPA9,
HSD17B4, HLA-B, RANBP2, NOAZFP, CLIC4, RBM39, MINDY3, TMEM59, CANX, CHD1, PIGA, CDC14A, CPSF6, MATR3, CREG1, VAMP7, TAF4B, DCTN4, TOMM20, ALDH7A1, NSUN6, RTN4, AP3B1, PAM, F8,
LOC730101, GLUD2, PIP4K2A, RSRP1, SLC39A6, PRP4K, RAP1A, NAA35, OPTN, ISCU, RAB3GAP2, SEM1, CDK2, LRAT, NACA, ELOVL5, DDX5, WDR48, PDIA6, GOLGA2P5, IKZF5, RSRC2, SYNE3, UFC1, CUL3,
NFE2L1, OSBPL1A, SRP14, PLAG1, FAM163A, EZR, XBP1, AGTPBP1, CTNNA1, FMO5, SEC63, TJP2, ABCA8, HLA-DQA1, PCSK6, PANK3, SLC25A46, SREK1, HSPA4, EPB41L3, POGK, DNAJB6, HMBOX1, SLC26A2, SEL1L,
DDX3X, GRAMD2B, ARID4B, ARF1, CCDC28A, SNTB1, RAB1A, YTHDF3, FAM13B, ALDH6A1, ANKS1A, ANKHD1, NR2C1, HSPA12A, RPS10, CRHBP, TAF9, RB1CC1, HNRNPK, MTREX, ELOVL4, IDI2-AS1, ANKS1B, TAF7, RIOK2,
PGRMC1, UBE2K, ANK2, SPAG9, APOBEC3B, PTGES3, IL6ST, AVIL, MED17, DYRK3, STAT1, PPIP5K2, NTRK1, ZNF682, ACADL, MOAP1, BLTP3B, SNX7, OLFML2A, RAPGEF4, SOX10, HSP90B1, CYLD, FBXW2, HHAT,
IARS1, WAC, PTTG1IP, GRPR, UNC93A, PCBP1, IL21R, TSPAN3, APC, RBMS3, DICER1, MACF1, JCHAIN, DOCK2, NEFM, SLC12A2, FGL2, TSLIG3A, GPATCH8, PALMD, ZNF227, NPR3, UBE2N, PANX1, REEP5,
MSH3, SLC9A7, GNA14, PIK3CA, FANCL, RPS6KA3, RAPGEF5

Gene set: BRD-K01759041
